Organism: Homo sapiens
Source: Enrichr library L1000 Kinase and GPCR Perturbations
Set type: genes differentially expressed after knockdown, knockout, mutation or overexpression of the named gene
Resource: https://clue.io/

Up-regulated or higher (300):
DLG4, SYCE1L, EXOC6B, RBM5, KIR2DS1, PADI4, NRDE2, MROH7, KLHL35, CDKN2A-AS1, GPR22, CYLC1, FBXO41, LRP6, IFNA1, MED8, UGP2, RHD, PDE6C, OR7E19P, TCL6, MTMR7, MAML3, GPR85, GCM1,
ZNF157, PPP4R4, NPVF, RNF32, ZBTB22, CFAP68, SLC4A10, TP53AIP1, ZBTB7A, FAM182B, CNGB1, GRTP1, DCAF13, TTTY2, GJA9, USP49, GYPE, XCR1, PLA2R1, CUL3, HCRT, CCDC33, MAU2, PGK2, DAB1,
XYLB, TRIM10, TAS2R3, TMEM39A, FAM182A, PCDH11X, GNAT3, PLEKHG3, KCNJ9, PIWIL2, TNP2, ATP2B3, RFPL2, ETV3, KIAA0408, PCDHB17P, RPL4, PBRM1, RPL11, B9D1, TRPM1, NIPAL3, ZNF407, OPRK1, TP53TG5,
IQSEC1, LINC00328, PHF24, GABRQ, TRPC3, LOC100127886, CCNJL, RPAP2, DDX4, ZNF473, PLAAT2, ZPBP, NEUROG3, SOX30, ADAM3A, PRDM9, SRCAP, ZNF76, HERC2P3, ACOXL, PPARA, EPHA5, ARHGEF12, CCDC144A, SP4,
EDA, DRD2, PTPRS, APOL5, SPATA31F2P, GNAT1, OR7A17, CFAP74, TLL1, GRIK5, NR5A1, FGF22, UCN, DLGAP2, SPO11, PDPK1, HUNK, MCF2, RPS28, CXXC1, ATP1B4, TEF, TMPRSS5, GPR6, NRF1,
NDUFAF5, HNRNPA3P1, IMPG1, TRIM3, TMEM8B, SETD1A, LRRN2, THRB, KIR2DS3, PABPC1, KIAA0319, C2orf42, TAS2R14, HIF1AN, IL13, S100G, SMG7-AS1, MYH15, GCM2, MIP, MKRN3, LOC100130354, RPL10A, TAS2R10, WNT8B,
HOXD12, MINAR1, CCT8L2, CNKSR2, GAD2, DOCK6, ZNF287, IFNA8, OR7A10, SLC19A4P, TIGD6, TPT1, IL5RA, ATXN3L, ST6GALNAC2, ZXDB, EIF4A2, POLG, EPM2A, ZNF613, ASIC2, KDM5A, SMIM2, CCDC186, TBX1,
C3orf36, ZNF234, SPTLC3, WSCD2, KPNA1, ZNF221, KIR2DL1, IFNW1, N4BP1, TBR1, GNL3LP1, SLC9A3, ALX3, QPCTL, FLJ20712, TEX41, HTR7, PTH, DRD3, STAMBPL1, CHD2, LY6G6E, SPATA31C2, RHO, GTPBP10,
PRO2964, NPHP1, NOX5, GHSR, OR2F2, IKZF4, IFNA10, KHDRBS2, RPL29, TRPV5, TNK1, PDHX, SP3P, PIWIL1, C13ORF41, OR2J2, CEACAM3, NYX, ZNF154, CDADC1, YTHDC1, IBA57, DDR1-DT, KNL1, FABP2,
ANKS1B, TLX2, JAK3, RPL22, IGH, PDHA2, RPA4, LOC100287483, TBC1D29P, PYGO1, NOL10, AMELX, GP6, FSHB, IL17A, AKIRIN2-AS1, LOC441601, KCNG1, MROH9, LOC100505960, PPP4R2, PPEF1, GON4L, FRMPD4, ZNF674,
TRPC5, POU6F2, WNT2B, ING4, GRM7, CCIN, ELOA2, BUD31, MAGEB4, HNF4A, RAB40A, HCG4B, CHRNA10, NOX3, HRH3, ADAM30, B4GALT7, IFNA21, FBXO22, RPL13A, OPN1SW, CDK13, RPL3, FOXD2, SKI,
CATR1, LINC00837, IFT20, CDH9, GUCY2F, DNASE2B, AFF3, CDH20, HEXA-AS1, RGS6, CTAGE1, EDRF1, BAZ1B, OTOF, MLNR, OR7E24, INSL6, DIAPH2-AS1, HRH4, ADARB2, CDKL5, CYLC2, CCDC121, DGCR5, BRD7P3

Down-regulated or lower (300):
AAK1, ABCD4, ACKR5, ADPRH, AMBN, AMELY, AP4S1, ARHGAP1, ARK2N, ATOH1, ATPAF2, AURKA, AVPR1A, B3GALT5, BCKDK, BCO1, BIRC5, BMP15, BTBD7, BUB1, C1orf35, CASP10, CCDC30, CCNA2, CCNB1,
CCNK, CD28, CD33, CD4, CD44, CD6, CDC20, CDKL2, CDT1, CHAF1A, CHRNA6, CHRNE, CIAO1, CLEC4M, CLN6, CMA1, CNOT9, COLEC10, COMMD4, CPN2, CRB1, CRYBB3, CST8, CTNNA3, CYP2U1,
CYP3A4, CYRIB, DARS2, DENND1C, DGCR2, DHODH, DHRS7, DLGAP1, DLGAP4, DLX6, DMC1, DNAJC11, DNAJC9, DOCK5, DSCC1, DUS4L, DVL2, EFR3B, EMILIN2, ENOPH1, EPB41L4A, ERCC6L, ERICH1, EXOSC2, FAABTP,
FAM106A, FANCA, FARS2, FBXW10B, FEN1, FFAR3, FLT3LG, FN3KRP, FTCD, GDF11, GFRA3, GINS2, GIT2, GLRA2, GLYAT, GNAT2, GNB1L, GNPDA1, GPD2, GPR19, GPR21, GRN, GRSF1, GSN-AS1, GZMM,
H1-1, H1-5, H2AC18, H2BC14, H2BC15, H2BC3, H3-4, H3C11, H3C3, H4C13, H4C6, HAUS5, HFE, HIPK3, HJURP, HSD17B10, HTR1D, ID2B, IGHG1, IL27RA, INVS, KCNAB3, KCNC4, KCNMB4, KDM8,
KIF5A, KIFBP, KLHL1, KLHL22, KNTC1, KRT33B, KRTAP1-3, KRTAP2-4, KRTAP9-9, L2HGDH, LAMB4, LENEP, LGI2, LOC100506935, LOC100507164, LTC4S, MADCAM1, MAFK, MAGOH2P, MAN1A2, MAP2K7, MAP7D3, MAPKAPK5-AS1, MAS1, MASP2,
MBNL1, MCM10, MCM3, MCM4, MCPH1, METTL5, MGAT5, MRPL19, MRPS18C, MT2A, MTHFR, MTMR8, MTNR1A, NAGA, NCAM1, NCBP1, NCKIPSD, NELFA, NMT2, NOS1, NPAT, NPY2R, NUP160, NUP188, NUP85,
OMP, ONECUT2, OPRM1, OR10C1, OR2H1, OR52A1, OR5I1, OSGIN2, P2RY4, PARP2, PCDHA2, PCDHGB6, PCLAF, PCNX2, PCYT1A, PDCL, PDK3, PEPD, PEX5L, PFAS, PFN1, PGRMC1, PHAF1, PHF8, PIDD1,
PKNOX2, PLCB2, PLEKHA8P1, PLK4, POLA2, POLR1G, POLR2I, POMP, PPIA, PPIL2, PPP1R2C, PPP1R37, PPP2R2B, PRAMEF12, PREX2, PRODH2, PRORP, PRSS53, PTPRJ, QSER1, QTGAL, RAB30, RAD23B, RAD51, RBBP9,
RBM12B-AS1, RBMY2FP, RBPJL, REG1CP, RENBP, RIPK2, RPS2P45, RPS3A, RREB1, RRM1, RTCA, SAP30, SCAMP4, SCIN, SCLY, SEPTIN7, SH2D3C, SH3BP2, SHBG, SIVA1, SLC10A3, SLC22A14, SLC22A17, SLC5A7, SLC8A1,
SNRNP35, SNX29, SNX6, SP2, SPN, SPRED2, ST8SIA2, STAB2, STARD8, SUV39H1, SVEP1, SYT13, TAAR3P, TACC3, TBKBP1, TBX5, TEC, TEP1, THPO, TIMELESS, TJAP1, TMCO1, TMEM156, TMLHE, TNFRSF25,
TNFRSF9, TOR4A, TPP1, TRADD, TRAPPC9, TRD, TRPC2, TSPAN32, TXNRD2, UBA52, UBIAD1, USP22, VIPR2, WDR18, WNT6, WT1-AS, YY2, ZBTB25, ZMAT4, ZMYM5, ZNF362, ZNF44, ZNF440, ZNF442, ZNF586

Gene set: FYN knockdown 96h PC3
